Torkinib_SW 1088
Homo sapiens, Harmonizome dataset Tahoe Therapeutics Tahoe 100M Perturbation Atlas

Torkinib perturbation in SW 1088 cell line (Tahoe Therapeutics)

Set type: drug perturbation
Association: gene-drug perturbation associations by differential expression of gene following drug perturbation
Measurement: gene expression by RNA-seq

Increased expression (100):
- FTH1 (ferritin heavy chain 1)
- HSP90B1 (heat shock protein 90 beta family member 1)
- VIM (vimentin)
- ERRFI1 (ERBB receptor feedback inhibitor 1)
- HSP90AA1 (heat shock protein 90 alpha family class A member 1)
- HSPA5 (heat shock protein family A (Hsp70) member 5)
- FNDC3B (fibronectin type III domain containing 3B)
- SOD2 (superoxide dismutase 2)
- ZSWIM6 (zinc finger SWIM-type containing 6)
- PRELID2 (PRELI domain containing 2)
- GBE1 (1,4-alpha-glucan branching enzyme 1)
- FAM13A (family with sequence similarity 13 member A)
- SND1 (staphylococcal nuclease and tudor domain containing 1)
- MYH9 (myosin heavy chain 9)
- ERO1A (endoplasmic reticulum oxidoreductase 1 alpha)
- ENO1 (enolase 1)
- HSP90AB1 (heat shock protein 90 alpha family class B member 1)
- SEC24A (SEC24 homolog A, COPII component)
- TGFBI (transforming growth factor beta induced)
- STC1 (stanniocalcin 1)
- ADM (adrenomedullin)
- SDC4 (syndecan 4)
- RABGEF1 (RAB guanine nucleotide exchange factor 1)
- SPTBN1 (spectrin beta, non-erythrocytic 1)
- AKAP9 (A-kinase anchoring protein 9)
- INTS6 (integrator complex subunit 6)
- KYNU (kynureninase)
- HNRNPC (heterogeneous nuclear ribonucleoprotein C)
- TNIP1 (TNFAIP3 interacting protein 1)
- GLS2 (glutaminase 2)
- FNIP1 (folliculin interacting protein 1)
- PRKRIP1 (PRKR interacting protein 1)
- NDRG1 (N-myc downstream regulated 1)
- ZCCHC7 (zinc finger CCHC-type containing 7)
- RND3 (Rho family GTPase 3)
- JARID2 (jumonji and AT-rich interaction domain containing 2)
- POTEF (POTE ankyrin domain family member F)
- HIVEP2 (HIVEP zinc finger 2)
- YWHAG (tyrosine 3-monooxygenase/tryptophan 5-monooxygenase activation protein gamma)
- ARIH1 (ariadne RBR E3 ubiquitin protein ligase 1)
- RPS12 (ribosomal protein S12)
- INSIG2 (insulin induced gene 2)
- B2M (beta-2-microglobulin)
- GFPT1 (glutamine--fructose-6-phosphate transaminase 1)
- LGALS3 (galectin 3)
- GNB1 (G protein subunit beta 1)
- SEPTIN2 (septin 2)
- ATP2B1 (ATPase plasma membrane Ca2+ transporting 1)
- KCNMA1 (potassium calcium-activated channel subfamily M alpha 1)
- COPB1 (coat protein complex I subunit beta 1)
- EIF1 (eukaryotic translation initiation factor 1)
- POLR2A (RNA polymerase II subunit A)
- HBP1 (HMG-box transcription factor 1)
- LDHA (lactate dehydrogenase A)
- DSCAM (DS cell adhesion molecule)
- PPP1R15A (protein phosphatase 1 regulatory subunit 15A)
- LRRFIP1 (LRR binding FLII interacting protein 1)
- NUFIP2 (nuclear FMR1 interacting protein 2)
- EEF1A1 (eukaryotic translation elongation factor 1 alpha 1)
- HIP1 (huntingtin interacting protein 1)
- ZNF395 (zinc finger protein 395)
- SLC39A14 (solute carrier family 39 member 14)
- ALK (ALK receptor tyrosine kinase)
- UBA6 (ubiquitin like modifier activating enzyme 6)
- NR3C1 (nuclear receptor subfamily 3 group C member 1)
- ANXA5 (annexin A5)
- SUCO (SUN domain containing ossification factor)
- BNIP3L (BCL2 interacting protein 3 like)
- MTPN (myotrophin)
- SEC24D (SEC24 homolog D, COPII component)
- IL6 (interleukin 6)
- SHB (SH2 domain containing adaptor protein B)
- SLC2A1 (solute carrier family 2 member 1)
- CYLD (CYLD lysine 63 deubiquitinase)
- YWHAZ (tyrosine 3-monooxygenase/tryptophan 5-monooxygenase activation protein zeta)
- MCL1 (MCL1 apoptosis regulator, BCL2 family member)
- FAM107B (family with sequence similarity 107 member B)
- MMAB (metabolism of cobalamin associated B)
- PGM3 (phosphoglucomutase 3)
- MYDGF (myeloid derived growth factor)
- MT2A (metallothionein 2A)
- ARFIP1 (ARF interacting protein 1)
- ARRDC3 (arrestin domain containing 3)
- SEC31A (SEC31 homolog A, COPII component)
- PTGES2 (prostaglandin E synthase 2)
- TRA2A (transformer 2 alpha homolog)
- PFKFB4 (6-phosphofructo-2-kinase/fructose-2,6-biphosphatase 4)
- HELZ (helicase with zinc finger)
- NFE2L1 (NFE2 like bZIP transcription factor 1)
- BACE2 (beta-secretase 2)
- ANKHD1 (ankyrin repeat and KH domain containing 1)
- ATP2C1 (ATPase secretory pathway Ca2+ transporting 1)
- WASHC4 (WASH complex subunit 4)
- BHLHE40 (basic helix-loop-helix family member e40)
- GNAI3 (G protein subunit alpha i3)
- HERC4 (HECT and RLD domain containing E3 ubiquitin protein ligase 4)
- MICAL2 (microtubule associated monooxygenase, calponin and LIM domain containing 2)
- RAB10 (RAB10, member RAS oncogene family)
- TPM3 (tropomyosin 3)
- C1D (C1D nuclear receptor corepressor)

Decreased expression (100):
- GAPDH (glyceraldehyde-3-phosphate dehydrogenase)
- COL1A1 (collagen type I alpha 1 chain)
- FN1 (fibronectin 1)
- SPARC (secreted protein acidic and cysteine rich)
- COL6A3 (collagen type VI alpha 3 chain)
- COL1A2 (collagen type I alpha 2 chain)
- LOX (lysyl oxidase)
- IGFBP3 (insulin like growth factor binding protein 3)
- PSD3 (pleckstrin and Sec7 domain containing 3)
- HLA-B (major histocompatibility complex, class I, B)
- COL6A1 (collagen type VI alpha 1 chain)
- GLIS3 (GLIS family zinc finger 3)
- CDK6 (cyclin dependent kinase 6)
- HLA-C (major histocompatibility complex, class I, C)
- MT1X (metallothionein 1X)
- EGR1 (early growth response 1)
- MAP1B (microtubule associated protein 1B)
- ACTG1 (actin gamma 1)
- NUCKS1 (nuclear casein kinase and cyclin dependent kinase substrate 1)
- CYP1B1 (cytochrome P450 family 1 subfamily B member 1)
- RRBP1 (ribosome binding protein 1)
- COL3A1 (collagen type III alpha 1 chain)
- NIPBL (NIPBL cohesin loading factor)
- AHNAK (AHNAK nucleoprotein)
- COL5A2 (collagen type V alpha 2 chain)
- DLG1 (discs large MAGUK scaffold protein 1)
- CCNI (cyclin I)
- TFPI (tissue factor pathway inhibitor)
- H3-3B (H3.3 histone B)
- TNNC1 (troponin C1, slow skeletal and cardiac type)
- CALU (calumenin)
- COL6A2 (collagen type VI alpha 2 chain)
- HIF1A (hypoxia inducible factor 1 subunit alpha)
- LOXL2 (lysyl oxidase like 2)
- PLCB4 (phospholipase C beta 4)
- PXDN (peroxidasin)
- MMP14 (matrix metallopeptidase 14)
- SMYD3 (SET and MYND domain containing 3)
- LAMA4 (laminin subunit alpha 4)
- AP3B1 (adaptor related protein complex 3 subunit beta 1)
- PHLDA1 (pleckstrin homology like domain family A member 1)
- ZMYM2 (zinc finger MYM-type containing 2)
- SLC38A2 (solute carrier family 38 member 2)
- RPS24 (ribosomal protein S24)
- DKK3 (dickkopf Wnt signaling pathway inhibitor 3)
- PTPRG (protein tyrosine phosphatase receptor type G)
- TPM1 (tropomyosin 1)
- TXNRD1 (thioredoxin reductase 1)
- TUBB (tubulin beta class I)
- S100A6 (S100 calcium binding protein A6)
- BASP1 (brain abundant membrane attached signal protein 1)
- DDX5 (DEAD-box helicase 5)
- MAP3K2 (mitogen-activated protein kinase kinase kinase 2)
- EFNA5 (ephrin A5)
- SEMA5A (semaphorin 5A)
- SPRED2 (sprouty related EVH1 domain containing 2)
- PTMA (prothymosin alpha)
- PIAS1 (protein inhibitor of activated STAT 1)
- EIF4G2 (eukaryotic translation initiation factor 4 gamma 2)
- FBN1 (fibrillin 1)
- EIF4G3 (eukaryotic translation initiation factor 4 gamma 3)
- PIK3R1 (phosphoinositide-3-kinase regulatory subunit 1)
- ANKIB1 (ankyrin repeat and IBR domain containing 1)
- ERCC6L2 (ERCC excision repair 6 like 2)
- GRIK5 (glutamate ionotropic receptor kainate type subunit 5)
- PDE10A (phosphodiesterase 10A)
- HIPK2 (homeodomain interacting protein kinase 2)
- ERGIC1 (endoplasmic reticulum-golgi intermediate compartment 1)
- TNS3 (tensin 3)
- S100A9 (S100 calcium binding protein A9)
- TENT5A (terminal nucleotidyltransferase 5A)
- CENPF (centromere protein F)
- ASH1L (ASH1 like histone lysine methyltransferase)
- KCNE4 (potassium voltage-gated channel subfamily E regulatory subunit 4)
- SLC7A11 (solute carrier family 7 member 11)
- RPS11 (ribosomal protein S11)
- ITFG1 (integrin alpha FG-GAP repeat containing 1)
- ERBIN (erbb2 interacting protein)
- TRPS1 (transcriptional repressor GATA binding 1)
- ZFAND3 (zinc finger AN1-type containing 3)
- SEPTIN7 (septin 7)
- ZFHX3 (zinc finger homeobox 3)
- PFN1 (profilin 1)
- ASPM (assembly factor for spindle microtubules)
- NCOA7 (nuclear receptor coactivator 7)
- CALD1 (caldesmon 1)
- KLHL5 (kelch like family member 5)
- GNAS (GNAS complex locus)
- FKBP10 (FKBP prolyl isomerase 10)
- VCL (vinculin)
- CD99 (CD99 molecule (Xg blood group))
- ACTR2 (actin related protein 2)
- ZC3HAV1 (zinc finger CCCH-type containing, antiviral 1)
- PDIA3 (protein disulfide isomerase family A member 3)
- ADAMTS6 (ADAM metallopeptidase with thrombospondin type 1 motif 6)
- AK1 (adenylate kinase 1)
- SCD (stearoyl-CoA desaturase)
- NPEPPS (aminopeptidase puromycin sensitive)
- PGK1 (phosphoglycerate kinase 1)
- TMEM123 (transmembrane protein 123)
